Gene set: Solifenacin-Succinate
Species: Homo sapiens
Database: Enrichr library LINCS L1000 Chem Pert Consensus Sigs
Set type: genes differentially expressed after treatment with a drug or compound
Resource: https://maayanlab.cloud/sigcom-lincs/#/Download

Up-regulated or higher (249):
PIGR, TCF7, RIN2, ELOVL2, SLC6A14, DUSP6, CXCR5, KDM5D, ZFP36L1, UCP2, COLEC12, SCD, L1CAM, NEDD9, AGTR1, GJA1, RGCC, PLXNA1, RPS6KA2, TGFBR2, TGFB1, TNFRSF21, AP2A2, TSPYL5, CHRNA3,
PPP2R5C, AKR1B10, RAD23B, GPX2, LEF1, MGLL, SPRY4, PRPF4, S100A10, IL1R1, SPARC, STK39, SLCO4A1, MARCKSL1, CLCA1, CXCL14, ABCC3, CEACAM6, MAF, VWF, PTPN3, ESRP1, CHP2, PLA2G2A, IKZF1,
TMSB15A, SYBU, WFDC1, CAMK2N1, TMPRSS4, RHOBTB3, TYROBP, FADS2, HSD11B2, SPINK4, HPCAL1, EIF5A, CDH17, GALNT12, GSTT1, MYLK, TCIM, ITGB1BP1, COCH, MAVS, HOXA10, LAMP5, FBLN1, RNF167, HPRT1,
EEF1A2, GCNT3, TIAM1, LCK, ITGA6, GPA33, KRT20, FADS1, TSPAN8, MSMO1, DLK1, PTGER2, SLC27A3, UBE2E3, ATP2C2, S100P, P2RX5, YME1L1, POF1B, CANT1, RIMS3, SQLE, MUC2, CD209, ZNF217,
DPYSL2, COL1A2, HSPG2, LYZ, MUC5B, RPS4Y1, ACAT2, EPB41L4B, INSIG1, HMGCS1, TFF3, FOXF1, NRP1, IGFBP2, BID, AOC1, FXYD3, SOX9, AKR1C2, AHR, TNC, SRPX, MOXD1, RFTN1, DKK3,
GANAB, TNS3, ADAP2, FHOD1, SLC12A7, EPS8, PTCH1, NANS, LGR5, DCHS1, ACTG2, TFPI2, CX3CL1, TPCN1, IGF2BP3, PCNA, PRR15L, MLPH, SRGN, DLC1, PCOLCE, CYP4B1, GABRE, TKT, KAZN,
MMP9, RAPGEF5, VCAM1, HSPA8, SDC1, ZG16, SLC39A8, SCNN1A, SFRP1, EXPH5, A2M, FCGBP, PGD, ASS1, NAV2, TGFBI, ASAP2, RNASET2, CRABP1, PDIA3, RNASE1, SLC2A10, ABCA1, ACOT7, SST,
ARHGEF40, NETO2, PRSS3, ARNT2, TFRC, ATP8A1, OXA1L, SERPINA1, F3, DNAJA3, SPTSSA, COL15A1, TOX, LPAR1, NFATC3, MMP3, PRG2, HEBP1, COL6A2, DNAJB6, EPCAM, IARS2, INHBB, GNG5, S100A14,
PLVAP, PEG10, CHGB, DHCR24, WNT5A, ANOS1, BANK1, LGALS3BP, SGK1, SPRY1, TMEM176B, PLXND1, NOTCH1, CELSR1, HMGA1, MYH11, MMD, C7, ATP2A2, TSPAN13, TCN1, TPP1, CCNB1, SCD5, PLCB1,
SLC16A6, MET, HBB, PCSK6, OLFM4, TSPAN7, CSNK2B, AKR1C1, CFTR, CEACAM5, CDC25B, LEFTY1, MYO1D, TIMM9, ATP2A3, CCNB2, PSD3, MAOA, CRH, COL6A3, FASN, SOBP, COL18A1, PLAT

Down-regulated or lower (245):
JMJD6, GPATCH8, ISLR, ATF3, APOBEC3G, JUNB, SULF1, ATP6V1D, HERC5, BCAP29, CX3CR1, BST1, TLR4, GATA6, HMGN3, CIAO3, SORBS2, IDO1, KRT7, AKAP9, LY6D, RNASE2, AMDHD2, AAMDC, DNM1L,
SMARCA2, KLF2, CD86, FLI1, GPRC5B, PRKCH, ID4, GZMB, LAIR1, IGLL1, CRISP3, ORM1, INHBA, CRYAB, MFAP5, ITPR1, GFPT2, OGA, RIOK3, SPRR3, IER3, TDG, SLC1A3, RBM34, SESN1,
GZMA, IFI27, FHL2, ANKRD1, EAF2, CTSZ, IL15, GATM, KRT13, SH3BGR, TOR1AIP1, GZMH, ADGRE1, SELL, HSPA4L, MAFF, S100A7, LTF, ADAMTS1, SFRP4, TNFSF10, SLC26A2, MAGEA6, VNN1, CGRRF1,
PLAC8, GADD45GIP1, INPP5F, MGP, RSRC2, RAB29, KYNU, ANXA1, HDGFL3, SCGB1D2, HS3ST1, EMP3, CLU, GAS1, BST2, BHLHE41, NAP1L3, JMJD1C, ELANE, CAP2, NME5, GPC4, TBC1D19, IFI35, COBL,
ACE2, PPFIBP1, UAP1, AIM2, IFIT1, XAF1, USP18, AZGP1, BCAT1, CAVIN1, BPGM, NUDT9, SNX10, AASS, SNAPC1, SCGB2A2, MYC, LRRC15, TICAM1, STK38L, PAK1, TRIP6, JUN, HOXB2, PLAAT3,
EFHD1, CXCL2, DNAJB4, RSAD2, TYMP, RHOB, TMEM14A, RCAN1, IFIT3, IFI44L, ZNF394, NPR3, CASP10, PUF60, THAP1, COQ8A, TPK1, SCYL3, TMEM87A, DYRK3, TLR7, OPTN, SERPINA3, DUSP5, KRT14,
VLDLR, MSRB1, TNFAIP3, ARL6IP5, PPP1R12A, SLFN12, HERC6, GIMAP4, GPR183, RADX, SLPI, AZU1, GC, ST6GALNAC2, SYNM, IFIT2, GSAP, OAS2, SPINK1, DMXL2, CXCL10, BBOX1, CCR2, SGCB, PDLIM3,
MNAT1, HP, ZNF136, SCRG1, CXCL11, NFIB, ATP2B4, CTH, LTA4H, CLNS1A, RTP4, BTG2, GLIPR1, IRX5, DUSP14, ALB, SSPN, HLA-DPB1, KRT15, EMX2, PODXL, DNASE2, LTBP2, FRS2, SAMHD1,
PTP4A3, CEBPZ, GRAMD2B, NUDT4, SCGB2A1, IFI44, AP1S2, GLDC, TFAM, CES1, CLIC3, CAPN2, EPHA3, TNFAIP8, ARHGAP17, HEBP2, RAPGEF2, STK26, MAGEA3, CYP1B1, MCTP1, GADD45B, DACT1, FABP7, DEPP1,
TFEC, DSP, DLD, NME7, IFIT5, CFH, POSTN, ISG20, COL11A1, SNX11, FAM117A, TM7SF3, QRSL1, BNIP2, GTPBP8, MAMLD1, NXPE3, STEAP1, RIPOR2, EPB41L3
